Organism: Homo sapiens
Source: Enrichr library LINCS L1000 Chem Pert
Set type: genes differentially expressed after treatment with a drug or compound
Resource: https://clue.io/

Up-regulated or higher (114):
AASS ABCC8 ABI2 ACD ACOT9 ADAM28 ADAMTS7 ADCK2 ADCY9 ADH5 AHCYL2 AIF1 AKAP13 ALDH3A2 ALDH7A1 ANP32A APBA1 APOOL ARG2 ARPC2 ASB4 ASPN ASRGL1 ASS1 ATG9A
ATP5PF BCL2L1 BMP10 C11ORF48 C1orf35 C2CD5 C5 CAB39 CACNB3 CBLL1 CCNB1 CDADC1 CDC14B CDHR1 CEP76 CLDN15 CMAS COL4A3 COPS8 COQ8A CPN2 CRB1 CREB3L1 CREBBP CRLF2
CROCC CRYGA CRYGB CRYGC CSN1S1 CUL9 CYP2W1 CYP51A1 DCAF10 DDR2 DHTKD1 DNAJC2 DNASE2 DRD2 DUSP7 DYNC2LI1 ENTREP3 EPOR ERLIN1 FBXO9 GATA3 GRID2 GRIK1 GUF1 IGFBP1
IL16 INPP5D JMJD7 KCNK5 LAMB4 LOC100508797 LSM14A MAIP1 MFNG NMT1 NPAS2 OGT PARD3 PIGF PKP3 POLR1HASP PPARG REX1BD RRN3 RRP8 SGF29 SLC27A3 TAF6 TBC1D31 TRPM3
WASHC3 ZNF839 ZNF84 ZNF862 ZNF93 ZNHIT1 ZNRF4 ZP2 ZPBP ZRSR2 ZSCAN12 ZSCAN16 ZYX ZZEF1

Down-regulated or lower (43):
ITGA2B PMEPA1 MED13 PPIG TPD52L2 AURKA FNDC3A DSG2 CEP97 MAN2B1 NUP160 HLTF BPESC1 CSNK1G2 FKBP4 IPO13 LPGAT1 PRR16 IL13RA1 ITGB3 GNAI2 AQP1 KRTAP9-9 CYP1A1 ALDH3B1
EML3 CASP10 AHNAK MAPKAPK5 DCUN1D4 SH3BP5 PDK3 GTPBP1 ACKR1 MOG KSR1 PBX1 LOC644450 STAMBP ATF4 PYGL TBC1D15 ATP1B1

Gene list: CPC006 AGS 6H-tpca-1-10.0
